Regulation Tfr Cells Blimp1 GSE143146 1
Mus musculus, Enrichr library RNAseq Automatic GEO Signatures Mouse

Study: GSE143146
Set type: genes differentially expressed between conditions of a GEO RNA-seq study

Up-regulated or higher (249):
Pcdhgc3, Art2a, Sanbr, Impa2, Scn8a, Pgm2, Anxa1, Zbtb32, Dnase1l3, Alox12, Slamf6, Abcc3, Mgat4b, Ralgps1, Kit, S100a4, Birc5, Dstn, Cd68, Mphosph6, Gpr15, Memo1, Ggt1, Cmpk1, Acp3,
Ica1l, Ube2c, Pcdhga3, Pycard, Pptc7, Pnp2, Gfra4, Rnf157, Cela1, Il1r1, Stom, Espl1, Xpnpep1, Pcdhga8, Or13a27, Gm9797, Capns1, Cdc25b, Sema4f, Tbcd, Tmem25, Slc25a29, Slc39a11, Nr1d1, Cdc20,
Sptssa, Lgmn, Prmt1, Atraid, Fibcd1, Mthfd1l, Mnd1, Arpc5, Ankrd29, Htr7, Agpat5, Itpr1, Lgalsl, Sdc1, Krt83, Pgk1, Dennd2c, Fam20a, Cpe, Atp1b3, Eepd1, Pink1, Ca5b, Slc2a6, Ttc39c,
Ccnf, Map4k4, Rcl1, Cd9, Prdx1, Pkm, Prg4, Csf1, Klhl5, Nebl, Rgmb, Samm50, Hipk2, Mgarp, Trav16, Cisd1, Iglon5, Tmem121, Sh3rf2, Slc25a33, Il1r2, Gna14, Ano10, Dpy19l3, Ndufa12,
Hexd, Cdkn3, Coro1c, Sostdc1, Adam12, Fam234a, Nek2, Bckdk, Ldha, Fzr1, Smtn, Ahcy, Tspan3, Ighg2c, F11r, Capn5, Nnt, Nhsl2, Trp53i13, Slc6a9, Nt5dc2, Pim2, Klrb1f, Abhd15, Wwox,
Lgals1, Gcat, Gsn, H4c4, Tspyl3, Qsox2, Cend1, Erdr1x, Plpp1, Ccnb2, Slc19a1, Msc, Ccna2, Pls1, Rpa1, Lpp, Cyb5r3, Gatm, Cry1, Dhrs1, mt-Co3, Dmwd, Psat1, Zfp965, Bambi-ps1,
Klrb1c, Aldoc, Unc119b, Dap, Dgki, Cldnd1, Crip1, Anxa2, Prss12, Cpne7, Oaf, Trpm6, Ltb4r1, Hc, Il17re, Nipal1, Ap3s1, Pcnx2, Ndrg4, Rab27a, Wasf1, Slc31a1, Idh3a, Ccnb1, Hmgn1,
Nfe2, Prss2, Pnkd, Il23r, Fbxw8, Crmp1, Kctd17, Slc25a10, Gpsm2, Sae1, Lgals3, Gm44790, Gcnt1, Septin8, Rorc, Popdc2, Sumo3, Cdk1, Galk1, Emp1, Sec13, Slc22a15, Syngr3, F2rl3, Hgsnat,
Il18r1, Gpr146, Cemip, Zfp696, Thtpa, Qrfp, Gpr25, Marcksl1, Dnph1, Tmem256, Glipr2, Lif, Ncald, Gm2a, Sft2d2, Mmp25, Pcsk1, Tspan2, St6galnac1, Cdkn2d, Aqp3, Depdc1b, Sema6b, Fbxl2, Mettl24,
Rap1gap2, Tubb6, Amd2, Gss, Bub3, Itga7, Tuba1b, Ostf1, Rab8a, Fancd2, Maged1, Erg28, Slc25a4, Lmo4, Tmem170b, Ccr6, Plekhf1, Tnfrsf26, Ptrh1, Dctpp1, Stx11, Ppp1r14b, Aldh9a1, Ndufa9

Down-regulated or lower (250):
0610030E20Rik, 9430015G10Rik, Abcb1a, Abcg3, AC149090.1, Aebp1, Aff1, Agfg1, Ajuba, Akap8l, Alox8, Amd1, Ankrd12, Arhgap17, Arl5a, Art3, Atxn2l, Bach2, Baiap2, Baz1b, Bbx, BC094916, Bcam, Bend6, Bmyc,
Btg1, Btg3, Ca11, Camkk1, Carmil2, Ccr2, Ccr5, Cd72, Cdh24, Cdk12, Cdkn1a, Ceacam-ps1, Cebpz, Cfap96, Cfl2, Chst15, Cish, Coro2a, Cpq, Crebzf, Csf2ra, Ctla2a, D930020B18Rik, Dalrd3, Ddx43,
Ddx5, Cr2, Dennd5a, Dido1, Dlgap4, Dnajb4, Dse, Dvl1, Edem1, Eef2k, Eno3, Entpd1, Etv3, F2rl2, F830016B08Rik, Fam169b, Fam174b, Fbxl12, Fcmr, Fgf13, Fgl2, Foxp1, Gbp10, Gbp4, Gbp6,
Gbp7, Gbp8, Gbp9, Gimap3, Gimap4, Gimap6, Gimap7, Gimap8, Gm2956, GM42742, Gm45105, Gpat3, Gpr18, Gpr55, Gpr83, Gvin2, Gzmk, H4c17, Herc6, Hey1, Hic1, Ier2, Ifi203, Ifi206, Ifi208,
Ifi209, Ifit1, Ifit1bl1, Ifit2, Ifit3b, Ifng, Ift80, Il10, Il15ra, Il21r, Il2ra, Il4ra, Inpp4b, Irf1, Irs2, Itga9, Izumo1r, Jakmip1, Jmjd1c, Kcnh6, Klf6, Klk15, Kmo, Letm2, Lilrb4a,
Lilrb4b, Lrrn4, Lrrc1, Lrrk2, Luc7l, Luc7l3, Map3k1, Marcks, Mcoln3, Mdm4, Mgat4a, Mgst2, Mia3, Mib1, Mllt3, Mndal, Mpp7, Ncmap, Ncoa3, Ncoa6, Neb, Nectin1, Nedd4l, Nfkbia, Nfkbid,
Nkg7, Nol4l, Noxa1, Nr3c1, Nsrp1, Nuak2, Nynrin, Oas2, Osgin1, Padi1, Pals1, Papolg, Parp14, Pcf11, Pde3b, Pde8a, Peli2, Pglyrp2, Pibf1, Pik3ap1, Pik3ip1, Pisd-ps1, Plcb2, Plcxd2, Pnisr,
Pnn, Pou2f2, Ppp1r15a, Ppp3ca, Prag1, Prdm1, Prdm5, Prf1, Prrt1, Ptger4, Ptpn7, Pvrig, Rasgrf2, Rbm19, Rbm39, Resf1, Rexo5, Rftn2, Rhoq, Rigi, Riok3, Rnf43, Rrbp1, Rsbn1, Rsrp1,
Samsn1, Scml4, Sdc4, Sema4b, Serpini1, Sh3bp2, Sh3gl3, Slc2a3, Slc7a4, Slfn8, Smad3, Smc4, Snx18, Snx9, Socs2, St3gal5, Swap70, Tacc2, Taok2, Tcn2, Tent5a, Tgfb1i1, Tlk1, Tm6sf1, Tmc8,
Tmem154, Tmf1, Tnfrsf1b, Tnfsf15, Tnik, Tnip3, Traf1, Trav16n, Trbv1, Ttf1, Tut4, Usp16, Vamp1, Veph1, Vill, Wdfy4, Zc3h13, Zfp592, Zfp609, Zfp664, Zfp955b, Zfp976, Zmynd11, Zmynd8, Zup1
